Technologies men infertile ngs discovered, PMC5922186 (Table1)
Homo sapiens, Enrichr library Table Mining of CRISPR Studies

Study: PMC5922186
Set type: hits from tables of published CRISPR screens

Genes (26):
ADGRG2, BRDT, CEP135, CFAP43, CFAP44, CFAP65, CFTR, DNAH1, DNAH6, DNMT3L, MAGEB4, MEIOB, NPAS2, NPHP4, SIRPA, SIRPG, SPAG17, SPINK2, SUN5, SYCE1, SYCP3, TAF4B, TDRD9, TEX14, TEX15,
ZMYND15
